Silenced gene: RUSC2
Species: Homo sapiens
Database: CM4AI KOLF21J CRISPRi Gene Perturbation Atlas, Harmonizome

Up-regulated genes (261):
A4GALT, ABAT, ABCC3, ADGB, ADNP2, AGTR1, ANGPTL6, ANKRD34A, AP3M1, APOL6, APPL1, ART1, ASB12, ATRIP, AVPR1A, B3GNT8, BCAS1, BCL3, BCO2, BEAN1, BRINP3, C3orf22, C5orf46, C8orf74, CCDC125,
CCDC163, CCER2, CDH17, CDK11B, CENPX, CES2, CFAP45, CHMP4C, CHRNA6, CHRND, CLEC4C, CLN8, CORT, COX7A1, COX8C, CPAP, CPO, CRIP2, CRYBA1, CSF1, CSRP3, CXCR5, CXCR6, CYBB, CYGB,
CYP4F12, DDB1, DEPDC7, DGAT2L6, DNAAF8, DNAI7, DRGX, DUSP12, ECSIT, EFNA2, ENPP6, EPHA4, ERICH3, ESF1, ESRP1, EXOC4, FAM110D, FAM161B, FAM162B, FAM163A, FAM167B, FGF16, FGF23, FNDC9, FRK,
GCHFR, GDPD3, GJA9, GLIPR1, GLIPR1L2, GLOD5, GOLGA8R, GPRC5D, GREM1, GTF2A1, H3C13, H3C14, H4C12, HAMP, HAS1, HDHD3, HGFAC, HHATL, HMGA1, HSD11B1, HSD17B13, HSD3B7, HSPB9, HTR3E, IL17B,
IL33, IL36G, IQCM, IRAG2, IRX3, IRX4, ITGA8, KASH5, KATNAL2, KIAA0232, KLHL1, KLHL11, KLHL33, KLK4, LMNTD1, LOC124909439, LOC128125816, LRRC56, LRRC63, LYPD5, MAB21L2, MAGEA4, MAJIN, MAP3K6, ME1,
MEIOB, MEOX2, MFSD6L, MGAM, MIGA1, MRPL4, MTMR11, MYF6, MYH7B, MYO1C, NAPSA, NAT2, NBPF10, NEU4, NKX3-1, NPAS4, NPIPA7, NPIPA9, NPIPB9, NPPC, NPY1R, NTRK1, NTSR1, NUDT18, NUDT2,
NWD2, NYX, OOSP3, OPALIN, OPRL1, OR2A42, OXGR1, PADI1, PAX3, PCDHGA2, PCDHGA7, PCDHGB4, PDE7B, PDZRN4, PIGZ, PITX1, PITX2, PLA2G2C, PLD5, PNLIPRP2, PNMA8B, POMGNT1, POPDC2, POU3F2, PPIA,
PRR22, PRRT1B, PSORS1C2, PTGDR, RASAL2, RGPD3, RGR, RHOXF2, RPL24, RTKN2, S1PR3, SAMTOR, SCEL, SCFD2, SCGB1A1, SEC16A, SEPTIN12, SERINC4, SGO2, SHE, SLC10A4, SLC16A6, SLC17A3, SLC22A9, SLC2A2,
SLC2A7, SLC5A11, SLC5A2, SLC7A1, SLC7A4, SLCO1C1, SLCO2B1, SMARCC2, SPAM1, SPDYE2B, SPINT4, SPMIP11, SPNS2, SPRR2F, SPTBN5, SRM, ST18, STAB1, SV2A, SYNM, TBC1D15, TBC1D3I, TBCCD1, TCEA3, TCTN2,
TLDC2, TLR5, TMED10, TMEM100, TMEM225B, TMEM88, TMPRSS11D, TMPRSS13, TMPRSS3, TNFSF10, TP63, TPBGL, TPPP, TPTE, TRAPPC2L, TRIM59, TRPM4, TTBK1, TTC21A, TXNDC5, U2SURP, UNC5CL, UPK3BL2, UTS2, VEGFD,
VWF, WDFY4, WDR93, WNT4, YY2, ZMYM1, ZNF286A, ZNF419, ZNF831, ZNF837, ZNF843
